Organism: Homo sapiens
Source: Harmonizome dataset LINCS L1000 CMAP Signatures of Differentially Expressed Genes for Small Molecules
Set type: small molecule perturbation
Association: gene-small molecule associations by differential expression of gene following small molecule perturbation
Measurement: gene expression by L1000 assay

Increased expression (40):
1060P11.3, AKR1B1, AKR1B10, AKR1C1, AKR1C2, AKR1C3, ALOX5, BLVRB, CA1, CD55, CDKN1A, CFD, CHI3L1, DNAJB9, FADS1, GCLC, GCLM, GPX2, GUSBP3, HMOX1, HSPA6, IFI30, IGFBP6, IGKV1-5, IGKV4-1,
IGLJ3, IL32, KCNJ2, ME1, MLLT11, MS4A6A, P3H2, SEL1L3, SELENBP1, SFN, SFTPB, SLC7A11, TPD52L1, TXN, TXNRD1

Decreased expression (10):
ATF5, CCND2, LAMP5, MFAP5, MICAL2, PLK1, THBS1, TKTL1, TXNIP, VCAN

Gene set: BRD-K05562558_-666_A375_6.0_h_10.0_um
